Gene set: Pafah1b1 KD mouse GSE35366 sample 1637
Species: Mus musculus
Database: Enrichr library Gene Perturbations from GEO
Study: GSE35366
Set type: genes differentially expressed after knockdown, knockout, mutation or overexpression of the named gene
Resource: http://www.ncbi.nlm.nih.gov/geo/

Up-regulated or higher (273):
1700001O22Rik 1700010B09Rik 1700015C15Rik 1700018B08Rik 1700018M17Rik 1700056E22Rik 1700056N10Rik 1700063H04Rik 1700065D16Rik 2310058N22Rik 2610307P16Rik 2810047C21Rik1 2900046D03Rik 4833414E09Rik 4930505N22Rik 4931408D14Rik 4933413J09Rik 4933437G19Rik 4933438B17Rik 5830468F06Rik 5930433N17Rik 6030422H21Rik 6720475J19Rik 9130022E09 9230104K21Rik
9430024F10Rik 9530057J20Rik AA409587 Abcc8 Acacb Acan Acox2 Actc1dt Adamts7 Adat2 Adgrd1 AF067061 Ager Ago2 Agt AI413759 Ak8 Aldh1a1 Aldoart2 Amy1 Ankrd2 Hap1 Apobec4 Arhgap26 Arhgap45
Artn AV099323 AW061147 Barhl2 Batf3 BB086117 BB166591 BC024139 BC048507 BC048562 Bcat2 Bfsp2 Bhmt Bloc1s6 Bpifb5 C77673 C79562 C85445 Ccdc180 Ccdc40 Ccdc61 Cd72 Cdan1 Cdc25c Chrdl2
Col2a1 Crabp1 Cuedc1 Cyp26a1 Cyp2d22 D10Ertd638e D430040D24Rik D4Ertd617e Defa31 Dgkk Dnah7b Dppa3 Drc12 Drd2 DUSP13 Dvl3 Dydc2 E030024N20Rik Ecel1 Efhd2 Epha10 Ermardl1 Eva1a Fah Fam107a
Fam131c Fam170a Fam170b Fam221b Fam236e Fbxo36 Fhod1 Flnb Foxp1 Glt6d2 Gm10293 Gm10762 Gm13629 Gm19313 GM19651 Gm2192 Gm2769 Gm3892 Gm3893 Gm9725 Gm9757 Gm9925 Gp9 Gpr179 Gprc5b
Gsc H1f9 H2-T13 Hand1 Haus4 Hddc3 Hhatl Hlcs Hmg20b Hmgb3 Hmx2 Hoxa13 Hspa1l Ifit3 Igkv6-14 Insyn2b Isl1 Itga7 Jkampl Kcnj10 Kcnmb4os1 Kcnn2 Klk1b5 Klk1b9 Krt19
Krt71 Krt76 Lag3 Lexis1 Lgi2 Lhx8 Lipe Lmcd1 LOC100502777 LOC552873 LOC552902 LOC676708 LOC74457 Lrrc45 Map3k6 Mbl2 Me3 Megf6 Meig1 Mir124a-1hg Mir138-2 Mmel1 Morn3 Mrap2 Myh7b
Ncs1 Neat1 Nefh Neudnr Nkx6-2 Nmur1 Nutm1 Onecut3 Pabpn1l Padi2 Pbx3 Penk Pex26 Pfn3 Pgam2 Pipox Pisd Pisd-ps1 Pisd-ps3 Pitx1 Pla2g4e Pld2 Plut Pnlip Pnma2
Pot1b Ppp1r16b Ppp1r1b Prodh Prodh2 Prokr2 Prr5 Prss40 Pttg1 Rap1gapos Rara Rbm45 Dsc1 Reep4 Rhox9 Ribc2 Rita1 Rmst Rpe65 Rps4l Rps6kb2 Scg5 Scrib Scube3 Sdsl
Sema6c Sftpc Shank1 Sirt4 Slc10a4-ps Slc32a1 Slc5a2 Slfnl1 Smg7 Sned1 Snhg11 Sox14 Spata25 Src Srrm4os Sstr1 Stap2 Stard10 Tas1r3 Tdrd5 Tekt1 Tekt2 Them6 Tmem247 Tmem79
Tmem82 Tmem87a Tmprss5 Trh Trhr2 Trpc7 Upk3bl Uqcr10 Usp17lc Wdsub1 Wnk1 Wnt11 Wnt16 Xaf1 Xkr6 Zbtb32 Zc3h4 Zfp395 Zfp408 Zfp474 Zfp536 Zic1 Zscan29

Down-regulated or lower (327):
1700023H06Rik, 2210408I21Rik, 2310007O11Rik, 2410137M14Rik, 2810002D19Rik, 2810043O03Rik, 2900005I04Rik, 2900022M07Rik, 2900097C17RIK, 3110027N22Rik, 4930459C07Rik, 4930473O22Rik, 4933432I03Rik, 5430403G19Rik, 5530402H23Rik, 5730521K06Rik, 6330418B08Rik, 6430706D22Rik, 9030425P06Rik, 9230114K14Rik, 9330118A15Rik, 9330184L24Rik, 9430087N24Rik, 9630002A11Rik, 9630013A20Rik,
A130040M12Rik, A330008L17Rik, A830018L16Rik, A830029E22Rik, Aard, Acot2, Actr6, Adamdec1, Adgre1, Agmo, Agpat1, AI467606, AI506816, AI593442, AI645535, Aif1, Airim, Ajuba, Akr1e1, Aldh1a7, Alox5ap, Ankrd33b, Aox4, Ap1s3, Arhgap18,
Atf1, Atpsckmt, AU018728, AU041480, Avp, B3galt1, B430316J06Rik, Baalc, BC001981, Bmp2, Bmp2k, Btg2, C030007I01Rik, C1qb, C1qc, C1ql1, C230011H18Rik, C230034O21Rik, C330006P03Rik, Caap1, Camk2n1, Capn3, Capzb, Casp8, Casp8ap2,
Ccl12, Ccnb2, Ccpg1, Cd14, Cd38, Cd52, Cd53, Cd59a, Cd68, Cdh15, Cdh9, Cdkn1c, Cenpq, Cep290, Chrdl1, Cks2, Cmtm6, Col4a5, Colec12, Creg2, Crh, Scp2, Cthrc1, Cx3cr1, D11Ertd80e,
D3Wsu167e, D4Ertd510e, D5Ertd163e, Daam1, Dcaf10, Dctn5, Dcx, Decr2, Defa15, E030016H06Rik, E430010N07Rik, Ecrg4, Ect2, Efhd1, Emx2, Enkur, Entpd1, Eri2, Ermn, Exosc9, F13a1, Fam111a, Fam199x, Fap, Fcer1g,
Fcgr3, Fcrl2, Ffar2, Fgfbp1, Fli1, Folr1, Fubp3, G530011O06Rik, Gca, Gcgr, Gimap1, Gm11772, Gm12371, GM19586, Gm2897, Gm3373, Gm5089, Gm6682, Gm7008, Gp5, Gpbp1l1, Gpc2, Gpr165, Gpr34, Grap,
Grm4, Hacd4, Hapln1, Hhex, Hmgcs2, Hmgn5, Htr3a, Ifit1bl1, Ifitm2, Ift20, Ift70a1, Inpp4a, Inppl1, Insig1, Iqcc, Itgam, Itm2a, Kcnh5, Kcnj13, Kcnmb2, Kcnq3, Kcnt2, Kctd4, Klf14, Klhl9,
Krt12, Lbr, Lgals9, LOC100040601, LOC100505027, LOC102640479, Lpar6, Lpxn, Ltc4s, Lum, Ly86, Lypd2, Mal2, Map1b, Max, Mcub, Mdrl, Megf11, Mgat4c, Mims2, Mis18a, Mki67, Mndal, Mpzl2, Mrc1,
Mtfr1, Myef2, Myo7a, Napepld, Net1, Neurod1, Neurod6, Ninl, Nnt, Arc, Npas2, Npl, Nubp2, Nuf2, Nxph2, Ogn, Olfm4, Mia, Otub1, P2ry12, P2ry13, Pafah1b1, Paip1, Pak6, Pbk,
Pcdhb12, Pcdhb17, Pcdhb9, Pcsk1, Pde4d, Pdk1, Pf4, Pfas, Pnp2, Pola1, Ppic, Ppp1r3b, Ppwd1, Prnd, Prr32, Prrx2, Psmb2, Pygl, Rab29, Retnla, Rgl1, Rgs5, Ric1, Riiad1, Rlbp1,
Rnase4, Rnf169, Rnls, Rorb, Rpl31, Rraga, Rrm2, Rsbn1, Rsph4a, Rtkn2, Sash3, Sdf2l1, Sema3g, Serpinb9, Serping1, Sgo2a, Spp1, Shcbp1, Shisa4, Shisa6, Siglech, Sirt6, Slc16a7, Slc25a13, Slc25a53,
Slc38a5, Slc39a8, Slc40a1, Slc9a5, Smco1, Sp3, Spag1, Spdyaos, Srgn, Srsf10, Sspo, St8sia4, Stk25, Supt4a, Syce2, Sycp3, Syt4, Tes3-ps, Tfrc, Thnsl1, Tmem100, Tmem123, Tmem181b-ps, Tmem254, Tmsb15l,
Tnfrsf13b, Trpc5, Tyrobp, Ugt1a10, Upf1, Vit, Vrk2, Wfdc18, Wtap, Zbed6, Zdhhc14, Zfp11, Zfp146, Zfp326, Zfp33b, Zfp40, Zfp438, Zfp449, Zfp583, Zfp626, Zfp677, Zfp708, Zfp729a, Zfp748, Zfp758,
Zfp960, Zscan26
